CPC006 HCC515 6H-arp 101-10.0
Homo sapiens, Enrichr library LINCS L1000 Chem Pert

Set type: genes differentially expressed after treatment with a drug or compound
Resource: https://clue.io/

Up-regulated or higher (114):
AASS, ABCC6, ACVR1, ADAMTS8, ADCY2, ADCY9, ADH5, AKT1, AMACR, APC2, ARHGAP19, ARHGAP22, ARMH3, ATF2, ATG5, ATP6V1E1, ATXN3, BCKDHB, BIRC2, BRAP, BZW1, C19orf53, CAMTA1, CBX8, CCDC144A,
CCNB2, CD300A, CD3E, CD40, CDC25B, CDC42EP1, CDKN2D, CEP76, CETN1, CHAC1, CHCHD7, CHUK, CLCNKB, CLEC4A, CORIN, CPD, CRHR2, CUL9, CYLD, DCAF11, DHX9, DICER1, DPYSL4, EIF3M, EPM2A,
EPS8L2, ERAL1, ERAP1, EXOSC9, EZH2, FAIM, FBLN2, FLJ42627, FOXG1, GADD45B, GHR, GNL3L, GRN, GTF2H3, GYPA, HNRNPA3, HOMER2, HS3ST3A1, IRS4, ISYNA1, ITCH, ITGA4, ITGB3, JUN, KAT7,
KCNQ2, KHDRBS3, KIR2DS5, KLHL21, MAPKBP1, MOCS2, MPZL1, NKAPD1, NR2F6, PAX4, PHKA1, PIP4K2C, PLCE1, PLS1, PLSCR3, PMPCA, PNLIPRP2, PRY, PSMA7, PSMB8, PTGES, RAP1GAP, RARB, RHOV, RNASET2,
RPL28, RREB1, SIRT3, SLC75A1, ST3GAL6, STIMATE, TALDO1, TANC2, TANK, TCP11L1, TIMM50, UGT8, USP15, ZC3H7B

Down-regulated or lower (39):
AAGAB, ABCE1, ACO2, ALOX5AP, AMDHD2, ARHGAP15, ARHGAP25, ARID1A, ATP2B2, BAHCC1, BNIP3L, CACNA1I, CACYBP, CCN2, CCNF, CD81, CMAS, COPZ1, CPSF7, CRB1, CYSLTR2, EID1, FAM149B1, FERMT2, HCN2,
HLA-DMA, ICAM1, KIF18B, LAMB4, MTCL1, MVB12B, NR3C1, NRSN2, OPRM1, PHC1, RREB1, SLC26A1, TMT1A, XBP1
